Gene set: MRGPRD knockdown 96h MCF7
Species: Homo sapiens
Database: Enrichr library L1000 Kinase and GPCR Perturbations
Set type: genes differentially expressed after knockdown, knockout, mutation or overexpression of the named gene
Resource: https://clue.io/

Up-regulated or higher (300):
ABCF1, ADAM3A, ADPRH, ADRB3, AGRP, AKAP9, ANAPC2, ANGEL1, ANKRD1, ANKRD55, ANXA2P3, APAF1, ARF5, ARHGEF1, ARPC5, ASIP, ASMT, ATP5PF, ATXN3, AXIN1, BABAM1, BHLHE41, BTBD7, C5AR2, C8A,
C8B, CABP2, CADM4, CAMK2B, CARD8, CARS1, CASP2, CCDC177, CCDC51, CCDC71, CCL16, CCR3, CCZ1B, CDC14A, CDO1, CDT1, CEP97, CFLAR, CHERP, CMTR1, CNN1, CNPY3, COL19A1, COPE, CORO7,
CPLANE2, CRACDL, CREM, CRHR1, CRYBB3, CSF2RA, CTNNAL1, CTRB2, CUEDC2, CWC25, CYP2C8, CYSLTR1, CYSLTR2, DACH1, DCTN6, DDX24, DESI1, DGLUCY, DHX34, DHX38, DNAAF1, DNAL4, DRD3, EDEM3, EEA1,
EED, EIF2AK2, ELP6, ENTPD7, EPHA5, ERAP2, ERCC6L, EXOG, F11, F13B, FAH, FAIM, FAM106A, FAM120C, FAM204A, FAM215A, FAM50B, FARS2, FASN, FBXW4, FCAR, FCGR1A, FIS1, FKBP14, FLCN,
FLJ11292, FSHB, GALNS, GCHFR, GFOD3P, GGA3, GH2, GOLGA6A, GPER1, GPR22, GRIK5, HAX1, HCAR3, HEATR3, HES2, HMOX2, HR44, HSP90B1, HSPA5, HTR2C, HYAL4, IFNA16, IFNA6, IFT27, IL10RA,
IL16, IL18RAP, IL7, IPO9, KANK1, KIAA1654, KIF13A, KIN, KLHL35, KMT2D, KRT19P2, KRT4, LAMTOR3, LCT, LLPH, LMOD1, LOC100272228, LOC100499177, LOC729164, LPAL2, LRRC40, LSP1, MAB21L1, MAGI1, MAU2,
MDM4, MGAT3, MPHOSPH10, MRGBP, MRPL35, MRPL41, MRPL46, MRPS16, MRPS7, MSC, MTCL2, MTRF1L, MUC6, MXD3, MYNN, NACA4P, NDUFA5, NGDN, NLE1, NLRP1, NOP14, NOSIP, NOX3, NPY2R, NUBP2,
OAS3, OR2C1, OR2J2, OR3A1, PAOX, PCID2, PCNX2, PDAP1, PDCD11, PDCD6, PDCL, PEX11B, PHC3, PHKA2, PHLDB1, PIK3R4, PMFBP1, POLR2A, POLR3B, POLR3E, POMC, PORCN, PPID, PPIP5K1, PPY2P,
PRMT5, PRPF31, PRRG4, PTPN22, PUS7, PUS7L, RAB40AL, RAD51B, RAD51D, RAD52, RALYL, RARB, RBMS2, RGSL1, RING1, RIPK4, RNASEH2B, RNF8, RPGR, RPL29, RPL35, RPS4X, RRBP1, RSRC2, RYR2,
SACK1E, SAYSD1, SCAND2P, SCAPER, SCTR, SERPINB13, SERPING1, SIRT7, SIX1, SKI, SKIC8, SLC25A28, SLC35E1, SLC68A1, SMIM2, SMPD2, SMU1, SMYD2, SOAT1, SPAM1, SPATA20, SS18, SSX3, SSX5, ST8SIA1,
STOML1, STRA6, SUCLG1, SUMO3, SV2B, SYT12, TAS2R14, TAS2R3, TAT, TBC1D2B, TCOF1, TCTN1, TEFM, TEP1, TFB1M, TIMELESS, TIPARP, TMEM14B, TMEM161A, TNFAIP1, TNNT2, TNR, TOMM22, TRMO, TRMT2B,
TRMT9B, TRMU, TSGA10, TSPAN9, UNC119B, UROD, UTP14A, UTP20, UTP3, VAMP4, VAX2, VPS50, VPS53, WAS, WDHD1, WDR13, XCR1, XPC, ZFAND6, ZFP36, ZNF207, ZNF3, ZNF518A, ZNF576, ZNF639

Down-regulated or lower (300):
AASS, ABCB6, ABCD1, ABHD4, ABI2, ACTN1, ADAM20, ADAM29, ADAM5, ADCY2, AGO2, AGPAT5, AHCYL1, AKAP10, ALLC, AMELY, AMHR2, AMT, ANKRD40, ANKS1B, ANTXR1, APC, APEH, APOBEC3C, APOM,
ARAP3, ARFRP1, ARHGAP10, ARHGAP24, ARID4B, ATG2B, ATMIN, ATP11A, ATP5F1C, ATP6V0B, ATP8B2, ATXN8OS, AURKC, BAALC, BACE1, BEGAIN, BLCAP, BSCL2, BTBD1, C11orf68, C1orf159, C9orf40, CAMKV, CAPZB, CC2D1A,
CCSER2, CDCA8, CDKL5, CDR2L, CEMP1, CEP104, CER1, CHD1, CLCN1, CLCN7, CLSTN1, CMPK1, CNMD, COA7, CRYBB2, CST8, CUTC, CYLC2, CYP2A13, CYP2U1, DENND4B, DET1, DKFZP434C153, DOCK10, DPF1,
E2F1, EDDM3A, EEF1AKMT2, EFCAB14, EFCC1, EIF4E, ELK3, EMSY, EPN3, ERP44, EXTL3, EZR, FAM114A2, FANCA, FBXO21, FEV, FGD6, FGF6, FOXH1, FOXN1, FSCN3, FSHR, FYN, GABARAPL3, GAN,
GATA2, GCA, GIPR, GLI3, GNA11, GNPAT, GNPDA1, GP6, GPR107, GPR143, GPR171, GPR45, GSTT4, GTF2E1, H1-1, H2AC17, H2BC13, H4C1, HACD1, HEPH, HERC2P3, HMGCS1, HNF4A, HNRNPUL2, HSF2BP,
HTN1, ICAM1, IL17RC, IQGAP2, IRF5, IRS4, ITGB5, ITM2C, KCNG2, KCNQ4, KDM4A, KDM5B, KIAA0586, KIF21B, KIF5C, KLHL21, KMT2A, KRT12, KRT3, KRT35, KRTAP2-4, KRTAP5-9, LARP4, LEMD3, LGI2,
LIMK1, LIMS1, LIMS2, LOC100505870, LPAR4, LRP1B, LRP8, LRRC75B, LSG1, LUZP1, MADD, MAMLD1, MAN1A2, MAP3K10, MAPK1IP1L, MBOAT7, MBTPS2, MCM4, METTL9, MICU1, MPL, MPP1, MRPL49, MRPS22, MS4A5,
MUC3A, MVK, N4BP2L1, NFATC1, NFE2L1, NFKBIA, NIPA2, NOS3, NPEPPS, OPLAH, OPRM1, OR1E1, OR1F1, OR3A3, OXCT2, PCDHA10, PCDHA2, PCDHA9, PCDHB12, PCDHGC3, PGAP1, PICALM, PIGR, PKD2L1, PLA2G3,
PLCG1, PLEKHG6, PLK3, PNPLA3, POPDC2, POU3F1, PPEF2, PPM1F, PPP1R3D, PPP6R3, PRDM14, PRM1, PROP1, PRRG3, PSMD4, PSME3IP1, PTPRJ, PVR, QKI, RAD54L, RALB, RANBP10, RANBP9, RBBP9, RDH8,
REEP5, RFC5, RFX2, RGS17, RLF, RNF10, RPL11, RWDD2B, SBNO2, SCGN, SCN10A, SCN5A, SKAP2, SLC1A2, SLC22A4, SLC25A30, SLC37A1, SLC45A2, SLC6A2, SLC6A5, SLCO1C1, SMCP, SNX6, SOCS6, SORBS1,
SPACA9, SPATA6L, SREBF2, SSR1, STAMBPL1, STIM1, SUMO4, TACR2, TAS2R1, TDG, TEDC2, TG, TGIF1, TGM5, TMEM38B, TMEM50A, TMPRSS15, TMX4, TNFRSF4, TOB2, TRBV10-2, TRIM10, TRIM17, TUBAL3, TUG1,
UNC13B, UNC93A, USP4, USP49, VHL, VPS13C, WAC, WDR4, WWOX, YWHAZ, ZBTB11, ZFP64, ZMAT5, ZMYM4, ZMYM6, ZNF132, ZNF215, ZNF221, ZNF408, ZNF484, ZNF764, ZNF770, ZNF813, ZNRF4, ZSWIM1
